Ebolavirus(ZEBOV)_6hr_Macrophage_22028943_GSE31747
Homo sapiens, Harmonizome dataset GEO Signatures of Differentially Expressed Genes for Viral Infections

Study: GSE31747
Link: http://www.ncbi.nlm.nih.gov/geo/query/acc.cgi?acc=GSE31747
Set type: virus perturbation
Association: gene-virus associations by differential expression of gene following viral infection
Measurement: gene expression by microarray

Increased expression (342):
MED6, RABL3, PGC, NQO1, AP2A2, TPPP, MUTYH, ETF1, DUSP9, SMARCD1, CRMP1, SUMO4, STARD7, CDC27, TIMM17A, UBC, TIAM1, DYRK1B, MICB, RAMP3, GPD2, KAZN, PLA2G4A, NFATC2IP, RAB21,
PVT1, CDKN1C, GIGYF2, NCR3, PSME2, MSR1, CEACAM3, DNAJB6, TRIM27, SNX19, CPEB3, SYN1, CLPP, CYP2C9, CLIC4, SS18L1, SLAMF1, PPIA, OAS1, CDK2AP2, EIF4A1, USPL1, ABCC9, CD8A, ERG,
PCYT1B, UBE2D1, CAMK2B, TOP1, RAP1B, MAP3K8, AUP1, TRIB2, CSH1, YIF1A, TAOK3, HSPB2, ABCB8, LPCAT1, CDC42, CEP164, UBE2L3, CD68, EIF2S1, RBBP8, PML, LRIT1, PRSS22, MYL12B, TXN,
CSNK1A1, MCCC2, SLC25A17, CRY1, SNRPC, GALNT2, NTSR2, NSDHL, GPRIN2, DELE1, CACNB2, TAF15, EDEM1, MID1, VAMP1, IFNA14, KCNJ2, POM121, EYA1, BAZ1A, PRP4K, ABCA12, BTG2, SEC62, CLK2,
PRSS16, RBM19, TIMM17B, VPS11, RAB5A, PRICKLE3, HARS1, FLAD1, CCDC86, UBA3, COMP, GFUS, PIK3CA, ATG14, LTA, NCDN, CDYL, ATP11A, CLCN5, VARS1, TOR1B, AQP3, MORC3, S1PR3, KDM5A,
PFDN4, ADRB2, RPL37A, RAD1, TSC22D3, SPRED2, SMTN, SLC5A2, CASP7, DNAH7, RHBDD3, LTK, CCL20, CTNND1, RCN1, EBNA1BP2, KRT33A, HNRNPH1, SCARF1, PREP, GRP, ELF4, RASSF2, MAPK8IP3, SHOC2,
ASGR1, GBP1, GTF2A1, DNAAF9, POU6F1, OTUB1, ARL4D, GPATCH8, PDE2A, MAPK8IP2, EMID1, AKAP10, MLF1, FCHSD2, PTPRS, ZNF134, ETS2, PLPP2, STRN3, MPP2, NOTCH2, NR3C2, SERPINB3, YAF2, OCEL1,
DGKB, CYP4A11, RAP1GAP2, TBC1D1, ACVR1B, U2AF2, GK, CCNT2, CD47, HEXA, ADCY10, VAMP4, BCL2L2, KCNV2, FAM110B, COL13A1, ZNF101, VPS45, XRCC4, IL1A, PPM1D, GUCA1A, TUG1, LSM6, CRHR1,
ZG16, PYGM, SEPTIN9, SLC31A1, ZNF267, BATF, GPR6, SZT2, EFNB2, CYP2D6, TWIST1, ANKRD46, CA5A, RNF11, H3-3B, BBS4, PAX7, CDV3, CHST2, PRODH2, ADAMTSL3, ATP10A, CHAD, WBP4, BICDL1,
INHA, PSMD12, IFI35, C4BPA, PPIL2, AFP, COL2A1, DTX2, CNN1, S100A11, SCN9A, SAMHD1, ITPRID2, SENP3, SYNGR4, DCBLD2, MAPK6, USP19, VTN, PTPN2, TSPAN5, GABPB1, BARX2, LITAF, SPINT1,
ICAM1, NEK1, CST1, BIRC2, PMM1, CABIN1, SLC4A4, PSAP, LRRFIP1, CSRNP2, NME6, ST3GAL4, POLD4, WTAP, IFNA6, STAT5B, WNT8B, RASSF7, ATP1B1, ERN1, CCR7, PLAUR, SAP30, UBE2I, PER1,
GLA, FOSL2, TIA1, USP5, ADGRF5, TMEM8B, GLRX, GDE1, PARD6A, DIAPH1, CADM4, RBM3, NBR2, GP1BB, CHRM3, GIPR, HOXB6, DHRS1, ELK1, MYH7, SLC4A8, TRAPPC12, IL15RA, CYP11A1, ADGRL1,
DDX39B, CALCOCO2, PI4KB, GUK1, DNASE1L2, ALPL, FSHR, CYP1A1, GUCA2A, PLK3, TRIM66, HPN, OSGIN2, DECR1, IGSF9B, ACTB, PRPH, SFPQ, NTF3, RLN2, CDKN2D, ABCB1, HSPB3, ABCC6, URB2,
ABL2, PLP1, ENSA, TNK2, RYBP, RAD21, LY6D, CDC23, PDIA4, REL, PIK3R2, CDK8, COPA, RHOA, SMPD1, SERPINC1, NDUFV2

Decreased expression (316):
ABCB9, GOSR2, ANXA11, FBXO7, SIPA1, PIK3C3, SLC25A3, TRIM26, ZNF35, DYNC2LI1, BCAS2, CNBP, AP2M1, RCOR1, SREBF2, TNPO3, CAD, NFYC, RABGGTA, NFYB, PPOX, RAC2, UMPS, USP22, EIF4G1,
NCBP2, RPP38, HACL2, CHTOP, CIZ1, PRELP, PURA, PPP6C, FOXK2, NUDT3, DNTTIP2, CHD4, PPP1CA, TMED10, MFAP1, VGLL4, ABI2, PRPSAP2, PIGQ, LGALS3BP, SNX1, USP8, PRPF6, DGKZ, DGKD,
PXDN, KHSRP, SNX2, PSMD3, XPO7, SLCO2B1, KDSR, MTIF2, ZBTB16, TK2, CCT4, IDE, RARS1, RRS1, CDK5R2, TOR1A, KRT10, RRAGA, ZNF787, BCAP31, CBR4, STRAP, ACR, DDX49, GFER,
LPGAT1, GRIK1, PCBP1, PLEKHO2, INPPL1, STAG2, ANKRD40, RNH1, NAT9, NDUFS7, AKAP8, ATP6V0A1, HNRNPH2, TXNL1, NME2, YWHAB, RPA1, LST1, TNRC6B, FOXJ2, SMAD2, SMARCA2, TRAPPC3, FXR2, PIAS3,
KPNA6, DOK1, GGPS1, RPS28, ITGB5, TAF6, HPS5, PTPRO, GCSH, LYRM9, SETD1A, FRY, HSPA9, MRPS11, STIMATE, TMEM115, ZNF239, TPST2, C6orf62, DDX46, EEIG1, GATAD1, PFDN1, GADD45G, PTPN6,
RAP1GDS1, IFNA16, ALPP, FABP6, ZYX, NPAT, CDC37, RPL30, HDAC2, AFF1, FAM53B, HAUS3, CACNA1B, RTN4, CTCF, PPM1G, PNPLA6, UQCRC1, SMPDL3B, EIF3G, ACAT1, CLSTN1, TNFRSF1A, ZIC1, STX4,
STAU1, RPS10, CACTIN, ATP10D, SERPINA5, KIAA0930, MTF2, ITPA, GPS2, ETFDH, FGF3, ZDHHC18, NUP153, KXD1, FAF2, ZNF467, MPP1, SLC25A1, NPTN, NAA10, UBE2G2, GJC1, NCAN, TMEM63A, USP46,
MLEC, TERF2, UBE2K, HSF1, KPNA3, UBAC1, SGMS1, FGF9, CELF3, SMAGP, YLPM1, VPS13D, EID1, SMC5, PPP2R5B, TKT, ACHE, ERCC1, INPP4A, MATK, EIF4A3, R3HDM2, SORD, UBE2G1, CD1C,
KCNS3, GET3, NDUFS8, RGS14, FADD, NCF4, USP2, COX4I1, AHCY, EEF2, GCN1, METTL13, ARHGAP4, COQ9, DYRK2, ZNF384, SF3B2, AGFG1, FBXL5, ZFHX3, MVP, BTK, AP1S2, PLIN3, ZNF428,
BTN3A3, ASCL1, SFXN3, ATP6V1A, UQCRQ, SF3A3, SCRIB, ATXN7L1, SRSF1, CLEC11A, SKI, ZHX3, ZNF609, SETD3, UBE2N, GINS1, DHX38, FBXW11, RRP15, CYBA, BCKDK, PMVK, CSRP3, CDC123, TAF10,
INTS1, RPE65, UBR5, CITED2, PRKCB, CCN5, ACTR1A, NUDC, PTTG1IP, HTATSF1, NCOA3, CTBP2, RAB4A, PTGIR, GALC, MT1X, TMCC1, PHKG1, ME1, HDLBP, BAHD1, DNM1L, TSPO, ARPC3, NEDD8,
GLO1, MTOR, API5, SPEG, MRPL9, MAPKAPK3, CYB5B, NUP42, FOXE1, NDUFA6, SRRT, APBB2, TRIP12, CYP2A13, HHEX, HMGN2, GLUD1, DNAJB2, SRRD, RNASE6, GDI2, RIN1, RPL22, CYC1, CTSB,
YWHAQ, NFIC, VDAC1, CDH6, ATP5F1C, CAPZA2, ATP5MC3, ZNF710, CASP8, PSKH1, CEBPA, RRBP1, DUSP6, ERCC8, CTNNBIP1, DVL1
